Gene set: CPC006 HCC15 6H-2,5-dideoxyadenosine-10.0
Species: Homo sapiens
Database: Enrichr library LINCS L1000 Chem Pert
Set type: genes differentially expressed after treatment with a drug or compound
Resource: https://clue.io/

Up-regulated or higher (107):
ADRA1A ALDH9A1 ALDOA ALG6 AOX1 ARSD BAZ2A BRD3OS C2CD5 CAST CD4 CDC42 CFAP68 CLEC1B DEFB1 FBXO24 FUT9 GAPDH HACL2 HMBS HMGA2 HTR3A HUNK HUS1 IFT122
IFT74 IL16 IPO9 IPPK ITCH ITGA4 ITPR1 KAT7 KBTBD2 KCND3 KCNJ13 KCNJ14 KCNK5 KHDRBS3 KIAA0509 KLHL27 KPNB1 KRT31 KRT38 MAP2K2 MARS1 MAU2 MCTP1 MEIS3P1 MPP3
MRM2 MSX1 MT1G MTMR7 MVB12B NBR1 NCR3 NFIB NPEPL1 NPRL3 NQO2 NR0B1 NR0B2 NUP210 OGT OR7A5 P2RY13 PAFAH1B1 PARM1 PDGFRA PGAM1 PGGT1B PGRMC1 PIGF PLA2G2E
PPFIBP2 PPOX PPP2R5D PRPF18 PRY PSORS1C2 PUS7L PYCR3 RABEPK REEP4 RELB RPA1 RPS6KB1 RREB1 SHTN1 SIGLEC8 SNTB2 SOS2 SPICE1 TIMM8A UBR7 WASHC3 WDR7 YME1L1 ZNF10
ZNF365 ZNF783 ZNHIT2 ZNHIT6 ZWINT ZXDB ZXDC

Down-regulated or lower (33):
- USP14 (ubiquitin specific peptidase 14)
- ADI1 (acireductone dioxygenase 1)
- CREM (cAMP responsive element modulator)
- DRD1 (dopamine receptor D1)
- AP1M2 (adaptor related protein complex 1 subunit mu 2)
- NTRK2 (neurotrophic receptor tyrosine kinase 2)
- ASAP3 (ArfGAP with SH3 domain, ankyrin repeat and PH domain 3)
- B3GALT1 (beta-1,3-galactosyltransferase 1)
- CPNE6 (copine 6)
- GPATCH8 (G-patch domain containing 8)
- DNAJC4 (DnaJ heat shock protein family (Hsp40) member C4)
- ARL4C (ARF like GTPase 4C)
- GHITM (growth hormone inducible transmembrane protein)
- GAP43 (growth associated protein 43)
- HADHB (hydroxyacyl-CoA dehydrogenase trifunctional multienzyme complex subunit beta)
- YJU2 (YJU2 splicing factor homolog)
- FKBP4 (FKBP prolyl isomerase 4)
- ST3GAL5 (ST3 beta-galactoside alpha-2,3-sialyltransferase 5)
- CDC5L (cell division cycle 5 like)
- HCG4 (HLA complex group 4)
- CNTFR (ciliary neurotrophic factor receptor)
- KDSR (3-ketodihydrosphingosine reductase)
- CCNF (cyclin F)
- BABAM2 (BRISC and BRCA1 A complex member 2)
- CLDN7 (claudin 7)
- CBL (Cbl proto-oncogene)
- CASP10 (caspase 10)
- BBX (BBX high mobility group box domain containing)
- CACNA1I (calcium voltage-gated channel subunit alpha1 I)
- HEG1 (heart development protein with EGF like domains 1)
- MYDGF (myeloid derived growth factor)
- TOR1A (torsin family 1 member A)
- ADM (adrenomedullin)
